Organism: Homo sapiens
Source: Enrichr library LINCS L1000 Chem Pert
Set type: genes differentially expressed after treatment with a drug or compound
Resource: https://clue.io/

Up-regulated or higher (175):
EN1, ATP2B3, KIF20A, CCDC59, CXCR4, LAMA2, LOXL3, ATP1A1, CD47, PCLAF, ANXA11, NABP1, FZD8, NHLRC2, SPR, CAPN10, ODR4, EZH2, CDC20, LAP3, FAIM, CDKN1C, SZRD1, RAD51C, PWP1,
CACNG4, REG1CP, ZNF862, TRIM13, FGA, ART1, HLF, RNF167, CLDN7, ASPA, IFNA2, KCNF1, CXCR3, DSTN, NPM1, ANKRD10, GINS2, H2BC21, DDX17, CEP85, BAG4, EDEM3, SLC35A1, TRPM3, PNMA2,
CPS1, ZNF768, ZNF821, PRKAR1B, OR2B2, AMDHD2, HNRNPAB, CLN8, APOOL, CACNG5, CST8, EHD2, RAB3GAP2, RASA1, ATXN10, TMEM106C, AP2S1, NPC1, PHKB, P4HA2, EGF, G3BP1, EI24, CBX3, EDA,
BIN2, GLP2R, GAPVD1, GPR107, MPC2, RAD50, CYTH1, PKP3, IPO9, C6orf62, CLCNKB, ATAD3A, TAF4, HOMER2, ADCYAP1, ARHGAP35, GYPA, UBQLN2, CD44, ARHGEF3, GGA2, GPC1, RAP1GAP, MBNL1, ARHGAP33,
TLR5, ACKR4, PRCP, GREM2, GNAT1, DHRS7, CALU, ATP11A, FGFBP1, PAX8, HLA-C, HFE, ATP2B2, CETN1, KCND3, NOS3, CASP6, NPAS2, LARP4, DMP1, EIF1AX, FBXL12, ARID5B, ADAMTS7, FAM149B1,
UTP14A, ECH1, CARMIL1, SORBS3, BAP1, AZIN1, IL1R1, JPT2, RBMS1, CXCR5, GLO1, EPB41L2, PAN2, DPM2, PPP2R5B, H2BC4, CCND2, XBP1, ALDH18A1, SYK, CCR9, ATP2B1, LMCD1, CERS4, MYOZ2,
HDAC6, C11orf71, EIF4EBP2, ZNF83, HNF4G, NRG1, FMO2, CA4, EIF4E, CENPS, UGCG, BCLAF1, EMC7, FZD3, TAF1A, AKR1B1, CHD8, CENPF, ADSL, SH3BP5, POLR1C, PRKAG2, AQP1, CCR1, COPZ2

Down-regulated or lower (91):
ADO, AGGF1, AHNAK, AKAP13, ALDH9A1, ALDOA, ANPEP, AP3S2, APOL5, ATP8B2, B3GALT1, BBS4, BGN, CACNA1I, CASK, CD86, CD8A, CDC14A, CHD3, CLEC1B, CLEC2B, CLTA, CNPPD1, COPB2, COX5A,
CRISP3, CRK, CRY2, CRYBB1, CTNNA1, DICER1, DRP2, EED, EFNB1, ELK1, ERAL1, ESR1, FAM135A, FBXO11, FYN, FZD9, GABRP, GABRR2, GFPT1, GFRA3, GLDC, GP6, H2BC8, HEBP1, HEG1,
HLF, HLTF, IGHM, INAVA, KCNJ12, KIF14, KLF9, MELK, MRPS2, NGRN, NRIP3, OLFML2B, PAPPA2, PDLIM1, PIK3R4, PMAIP1, PTK2B, PUM2, RECK, RETREG2, RFX5, RPL39L, RUVBL1, SBSPON, STAT5B,
STX4, TALDO1, TANC2, TIMCC, TLR4, TMEM258, TOR4A, TP53BP1, USP14, ZNF783, ZNF79, ZNHIT2, ZNHIT3, ZNHIT6, ZSCAN12, ZYX

Gene list: CPC010 A549 6H-homoharringtonine-10.0
